Organism: Homo sapiens
Source: Enrichr library LINCS L1000 Chem Pert
Set type: genes differentially expressed after treatment with a drug or compound
Resource: https://clue.io/

Up-regulated or higher (43):
- EIF1AX (eukaryotic translation initiation factor 1A X-linked)
- CACYBP (calcyclin binding protein)
- GDI2 (GDP dissociation inhibitor 2)
- GNB5 (G protein subunit beta 5)
- HCG4B (HLA complex group 4B)
- CDC25B (cell division cycle 25B)
- ABCA6 (ATP binding cassette subfamily A member 6)
- CLTA (clathrin light chain A)
- ARHGAP28 (Rho GTPase activating protein 28)
- CCL5 (C-C motif chemokine ligand 5)
- C5 (complement C5)
- LOXL1 (lysyl oxidase like 1)
- CDK2 (cyclin dependent kinase 2)
- NAXD (NAD(P)HX dehydratase)
- EHMT1 (euchromatic histone lysine methyltransferase 1)
- APOBR (apolipoprotein B receptor)
- C6orf47 (chromosome 6 open reading frame 47)
- RBM6 (RNA binding motif protein 6)
- CPSF6 (cleavage and polyadenylation specific factor 6)
- PTPRC (protein tyrosine phosphatase receptor type C)
- DERA (deoxyribose-phosphate aldolase)
- CHRDL1 (chordin like 1)
- ACBD3 (acyl-CoA binding domain containing 3)
- CA12 (carbonic anhydrase 12)
- OLFML2B (olfactomedin like 2B)
- SPP1 (secreted phosphoprotein 1)
- DSG2 (desmoglein 2)
- H4C4 (H4 clustered histone 4)
- NOTCH1 (notch receptor 1)
- HRH3 (histamine receptor H3)
- DNAJC9 (DnaJ heat shock protein family (Hsp40) member C9)
- BATF (basic leucine zipper ATF-like transcription factor)
- ASAP2 (ArfGAP with SH3 domain, ankyrin repeat and PH domain 2)
- EP400 (E1A binding protein p400)
- ATN1 (atrophin 1)
- MSH6 (mutS homolog 6)
- CBFA2T2 (CBFA2/RUNX1 partner transcriptional co-repressor 2)
- CORO1A (coronin 1A)
- CIZ1 (CDKN1A interacting zinc finger protein 1)
- ASCL1 (achaete-scute family bHLH transcription factor 1)
- IDH2 (isocitrate dehydrogenase (NADP(+)) 2)
- ABCA5 (ATP binding cassette subfamily A member 5)
- EHD1 (EH domain containing 1)

Down-regulated or lower (9):
BTD, CEP135, CTDP1, CYLD, IGFBP1, MYO1F, OR10J1, PAPPA2, PRAMEF11

Set: CPC004 VCAP 6H-trimipramine maleate salt-10.0
